Set: Malotilate_NCI-H596
Species: Homo sapiens
Database: Harmonizome dataset Tahoe Therapeutics Tahoe 100M Perturbation Atlas
Description: Malotilate perturbation in NCI-H596 cell line (Tahoe Therapeutics)
Set type: drug perturbation
Association: gene-drug perturbation associations by differential expression of gene following drug perturbation
Measurement: gene expression by RNA-seq

Increased expression (100):
- IGF2 (insulin like growth factor 2)
- GAPDH (glyceraldehyde-3-phosphate dehydrogenase)
- RPS16 (ribosomal protein S16)
- ERO1A (endoplasmic reticulum oxidoreductase 1 alpha)
- HSP90AB1 (heat shock protein 90 alpha family class B member 1)
- PDE4D (phosphodiesterase 4D)
- ERRFI1 (ERBB receptor feedback inhibitor 1)
- FN1 (fibronectin 1)
- SERPINA1 (serpin family A member 1)
- PLOD2 (procollagen-lysine,2-oxoglutarate 5-dioxygenase 2)
- MAGI2 (membrane associated guanylate kinase, WW and PDZ domain containing 2)
- PGK1 (phosphoglycerate kinase 1)
- ADAR (adenosine deaminase RNA specific)
- SERPINE1 (serpin family E member 1)
- USP34 (ubiquitin specific peptidase 34)
- STC1 (stanniocalcin 1)
- MT2A (metallothionein 2A)
- KMT2E (lysine methyltransferase 2E (inactive))
- RERE (arginine-glutamic acid dipeptide repeats)
- SPAG9 (sperm associated antigen 9)
- SNTB1 (syntrophin beta 1)
- HOOK2 (hook microtubule tethering protein 2)
- MYH9 (myosin heavy chain 9)
- WNK1 (WNK lysine deficient protein kinase 1)
- ANKRD12 (ankyrin repeat domain 12)
- PHF21A (PHD finger protein 21A)
- GNAS (GNAS complex locus)
- VPS13B (vacuolar protein sorting 13 homolog B)
- ELL2 (elongation factor for RNA polymerase II 2)
- MAP4K4 (mitogen-activated protein kinase kinase kinase kinase 4)
- ZFAND3 (zinc finger AN1-type containing 3)
- FMNL2 (formin like 2)
- MBNL1 (muscleblind like splicing regulator 1)
- PKM (pyruvate kinase M1/2)
- FHIP1A (FHF complex subunit HOOK interacting protein 1A)
- ZFC3H1 (zinc finger C3H1-type containing)
- ANKRD11 (ankyrin repeat domain 11)
- DSCAM (DS cell adhesion molecule)
- PDE8A (phosphodiesterase 8A)
- RBPJ (recombination signal binding protein for immunoglobulin kappa J region)
- CTNNB1 (catenin beta 1)
- AKAP13 (A-kinase anchoring protein 13)
- ATXN1 (ataxin 1)
- WAC (WW domain containing adaptor with coiled-coil)
- B2M (beta-2-microglobulin)
- UBE2D3 (ubiquitin conjugating enzyme E2 D3)
- RPS8 (ribosomal protein S8)
- HIF1A (hypoxia inducible factor 1 subunit alpha)
- FTL (ferritin light chain)
- ZNF207 (zinc finger protein 207)
- JMJD1C (jumonji domain containing 1C)
- RPS12 (ribosomal protein S12)
- CD44 (CD44 molecule (IN blood group))
- TNKS (tankyrase)
- CDK13 (cyclin dependent kinase 13)
- H1-0 (H1.0 linker histone)
- RPL11 (ribosomal protein L11)
- UBC (ubiquitin C)
- CNOT2 (CCR4-NOT transcription complex subunit 2)
- UACA (uveal autoantigen with coiled-coil domains and ankyrin repeats)
- TMEM123 (transmembrane protein 123)
- RABGEF1 (RAB guanine nucleotide exchange factor 1)
- SPTBN1 (spectrin beta, non-erythrocytic 1)
- CCNI (cyclin I)
- ARHGAP5 (Rho GTPase activating protein 5)
- LOC112694756 (uncharaterized LOC112694756)
- CALU (calumenin)
- NAP1L1 (nucleosome assembly protein 1 like 1)
- RPLP2 (ribosomal protein lateral stalk subunit P2)
- ZNF292 (zinc finger protein 292)
- CALR (calreticulin)
- RPL8 (ribosomal protein L8)
- DNAJC5 (DnaJ heat shock protein family (Hsp40) member C5)
- TAOK1 (TAO kinase 1)
- RAB2A (RAB2A, member RAS oncogene family)
- RAB1A (RAB1A, member RAS oncogene family)
- RBM25 (RNA binding motif protein 25)
- RBM39 (RNA binding motif protein 39)
- RSF1 (remodeling and spacing factor 1)
- MACF1 (microtubule actin crosslinking factor 1)
- KLF6 (KLF transcription factor 6)
- KDM3A (lysine demethylase 3A)
- RPS13 (ribosomal protein S13)
- GOLGA4 (golgin A4)
- REV3L (REV3 like, DNA directed polymerase zeta catalytic subunit)
- ADM (adrenomedullin)
- SIPA1L3 (signal induced proliferation associated 1 like 3)
- RPL34 (ribosomal protein L34)
- OSMR (oncostatin M receptor)
- TPI1 (triosephosphate isomerase 1)
- LAMB3 (laminin subunit beta 3)
- NAMPT (nicotinamide phosphoribosyltransferase)
- RPS19 (ribosomal protein S19)
- ERBIN (erbb2 interacting protein)
- RPS3 (ribosomal protein S3)
- DDIT4 (DNA damage inducible transcript 4)
- PTPN12 (protein tyrosine phosphatase non-receptor type 12)
- RASSF8 (Ras association domain family member 8)
- THSD4 (thrombospondin type 1 domain containing 4)
- GRB10 (growth factor receptor bound protein 10)

Decreased expression (100):
- KMT2C (lysine methyltransferase 2C)
- ZBTB20 (zinc finger and BTB domain containing 20)
- AGAP1 (ArfGAP with GTPase domain, ankyrin repeat and PH domain 1)
- IGFBP3 (insulin like growth factor binding protein 3)
- CANX (calnexin)
- VMP1 (vacuole membrane protein 1)
- TRIO (trio Rho guanine nucleotide exchange factor)
- HSP90AA1 (heat shock protein 90 alpha family class A member 1)
- IMMP2L (inner mitochondrial membrane peptidase subunit 2)
- PABPC1 (poly(A) binding protein cytoplasmic 1)
- GOLGB1 (golgin B1)
- ZNF608 (zinc finger protein 608)
- NCOR1 (nuclear receptor corepressor 1)
- HNRNPC (heterogeneous nuclear ribonucleoprotein C)
- FTH1 (ferritin heavy chain 1)
- SGIP1 (SH3GL interacting endocytic adaptor 1)
- EEF2 (eukaryotic translation elongation factor 2)
- TTC3 (tetratricopeptide repeat domain 3)
- PRKCA (protein kinase C alpha)
- LIMCH1 (LIM and calponin homology domains 1)
- GMDS (GDP-mannose 4,6-dehydratase)
- MATR3 (matrin 3)
- BBX (BBX high mobility group box domain containing)
- HELZ (helicase with zinc finger)
- MMAB (metabolism of cobalamin associated B)
- ANXA2 (annexin A2)
- HUWE1 (HECT, UBA and WWE domain containing E3 ubiquitin protein ligase 1)
- POTEF (POTE ankyrin domain family member F)
- ASH1L (ASH1 like histone lysine methyltransferase)
- EFNA5 (ephrin A5)
- EIF3A (eukaryotic translation initiation factor 3 subunit A)
- MYOF (myoferlin)
- UBAC2 (UBA domain containing 2)
- PDS5A (PDS5 cohesin associated factor A)
- HMGA2 (high mobility group AT-hook 2)
- FNDC3B (fibronectin type III domain containing 3B)
- PTK2 (protein tyrosine kinase 2)
- TXNRD1 (thioredoxin reductase 1)
- ZSWIM6 (zinc finger SWIM-type containing 6)
- RNF213 (ring finger protein 213)
- ANKHD1 (ankyrin repeat and KH domain containing 1)
- FAM13A (family with sequence similarity 13 member A)
- MARCHF6 (membrane associated ring-CH-type finger 6)
- PDE10A (phosphodiesterase 10A)
- P4HA1 (prolyl 4-hydroxylase subunit alpha 1)
- AP3B1 (adaptor related protein complex 3 subunit beta 1)
- CADM2 (cell adhesion molecule 2)
- TEAD1 (TEA domain transcription factor 1)
- DNAJC3 (DnaJ heat shock protein family (Hsp40) member C3)
- EGR1 (early growth response 1)
- TJP1 (tight junction protein 1)
- PLCB1 (phospholipase C beta 1)
- NALF1 (NALCN channel auxiliary factor 1)
- FNDC3A (fibronectin type III domain containing 3A)
- FLNB (filamin B)
- MYO10 (myosin X)
- PHLDA1 (pleckstrin homology like domain family A member 1)
- SLTM (SAFB like transcription modulator)
- ATP11A (ATPase phospholipid transporting 11A)
- DCBLD2 (discoidin, CUB and LCCL domain containing 2)
- SMYD3 (SET and MYND domain containing 3)
- RORA (RAR related orphan receptor A)
- DNER (delta/notch like EGF repeat containing)
- FNIP1 (folliculin interacting protein 1)
- MED13L (mediator complex subunit 13L)
- PRRC2B (proline rich coiled-coil 2B)
- CD55 (CD55 molecule (Cromer blood group))
- LRBA (LPS responsive beige-like anchor protein)
- KIF5B (kinesin family member 5B)
- FOXP1 (forkhead box P1)
- HDAC9 (histone deacetylase 9)
- AHNAK (AHNAK nucleoprotein)
- EXOC4 (exocyst complex component 4)
- SAMD4A (sterile alpha motif domain containing 4A)
- IGF1R (insulin like growth factor 1 receptor)
- RAB7A (RAB7A, member RAS oncogene family)
- YEATS2 (YEATS domain containing 2)
- NF1 (neurofibromin 1)
- KANSL1 (KAT8 regulatory NSL complex subunit 1)
- ITGA6 (integrin subunit alpha 6)
- SLC38A2 (solute carrier family 38 member 2)
- CHD9 (chromodomain helicase DNA binding protein 9)
- ASPH (aspartate beta-hydroxylase)
- PPFIBP1 (PPFIB scaffold protein 1)
- MSI2 (musashi RNA binding protein 2)
- APBB2 (amyloid beta precursor protein binding family B member 2)
- GPRC5A (G protein-coupled receptor class C group 5 member A)
- RAD51B (RAD51 paralog B)
- GSK3B (glycogen synthase kinase 3 beta)
- OGA (O-GlcNAcase)
- WSB1 (WD repeat and SOCS box containing 1)
- RABGAP1 (RAB GTPase activating protein 1)
- GPC6 (glypican 6)
- GARS1 (glycyl-tRNA synthetase 1)
- CDH13 (cadherin 13)
- TM9SF3 (transmembrane 9 superfamily member 3)
- ASAP1 (ArfGAP with SH3 domain, ankyrin repeat and PH domain 1)
- H3-3B (H3.3 histone B)
- RPL31 (ribosomal protein L31)
- SETD5 (SET domain containing 5)
